Organism: Homo sapiens
Source: LncRNA2Target, expression changes after lncRNA knockdown or overexpression

Genes that go up (9):
B3GALNT1P1, COLEC10, DIRC3, DPPA2P3, ITGB6, MIR148B, RNU1-51P, SDHDP6, TIGIT

Genes that go down (6):
SCGB1D2, TUBB3P1, RPL6P7, RPEP3, RPL35AP, SHISAL2B

Experiment: CAT4 experiment 220
